Organism: Mus musculus
Source: Enrichr library Ligand Perturbations from GEO
Set type: genes differentially expressed after treatment with a ligand
Resource: http://www.ncbi.nlm.nih.gov/geo/

Up-regulated or higher (135):
Rpl7a, Gm10268, Rps6-ps4, Ly6a, E430024C06RIK, Rps5, LOC100044627, Rpl27a, Gm11847, Fau, Nfkbiz, Rpl31-ps17, Rpl31-ps12, Trim12c, Rpl3, Rpl36al, Ifi205, Gm16409, Malat1, Rpl23, Dek, Rps9, Rpl28, H2ac23, Faim,
Rilpl2, Eef1a1, Rpl36a, LOC665506, Rpl6, Tuba1b, Gadd45b, Smap2, Rpl17, Batf, Ppia, Rps18-ps6, Gm10709, Tmsb10, H3f3a, Rbm3, Rpl13, Ndufa1, Rps29, C1qbp, Rpl7, Rpl13a, S100a10, Calm2, Cox6a1,
Nme2, Actb, Rps12, A130040M12Rik, Eif3f, LOC630855, Rpl11, Rpl35a, Rpl22, Cd52, Ncaph, Mdh2, Gm5526, Rps4x, Rps27rt, Rad21, Atp5mk, Rpl8, Rpl38, Oaz1, Ndufa13, Cxcl10, Rpl12, Rps8, Mrpl33,
LOC100504949, Ctcf, Hmgb2, Gm12508, Rpl10a, Tmsb4x, Tpt1, Rpl39, Prpsap1, Gapdh, Rpl41, Rpsa, Rpl35, Rpl10, Gm5805, Rpl17-ps10, Rps14, Polr2k, Gm10335, Rpl26, Gm16374, Atp5mc3, Rpl21, Rpl23a, Rgl2,
Il18r1, Gm5643, Uba52, Nfkbia, Rps23, Actg1, Rpl37a, Rpl32, Rps3a1, Rpl9, 1200015M12Rik, Cd83, 3930401B19Rik, Rps2, Rplp2, Unkl, Lgals1, Pabpc1, Oaz1-ps, Ptma, Ms4a4b, Rplp1, Rpl19, Rack1, Ltb,
Tomm20, LOC381765, Rps26, Isg20l2, Rpl4, Calr, Ncapg2, Crip1, Gm8225, Ubb-ps

Down-regulated or lower (464):
Cacybp, Ube2d2a, Ywhah, Itgb2, U2af1, Rbbp4, Tank, GM20253, Pgk1, Il17ra, Actn4, Selenok, Nsmaf, Ociad1, Jtb, Gstp1, Lbr, Wipf1, Psat1, Chrac1, Cnbp, Ctsd, Vps26c, Trpv2, Csnk2b,
Morf4l1-ps1, Mcts1, Aurkaip1, Atp5f1e, Nudcd2, Gm3150, Ctss, Arpc1b, Eif1, Trp53inp1, Med10, Gm9790, Mrpl30, Vcp, Casp2, Ets1, Stk17b, Antkmt, Cd3g, Gm8203, Cmas, 1110038B12Rik, Ptprcap, S100a6, Rbm15,
Hmgb3, Nedd8, Wdr82, Srp68, Laptm5, Cry1, Dpy30, Ppid, Tmem208, Pebp1, Map2k3, Grk6, Sbk1, Picalm, Uqcrfs1, Hnrnpul1, Tomm5, Ctla2b, Cdc42, Srp9, Tex30, Fxyd5, Ndufs2, Smarcd2, Mrps18c,
Ssr3, Mad2l1, Psmb10, Mrpl39, Polr2j, Cdca4, 1110059G10Rik, Mela, Sec23b, Park7, Ppp1r18, GM3601, Twf2, Plp2, Emp3, Gm12191, Tcra, Ddx17, Mrpl43, Il2, Nherf1, Mrps34, Cpne1, Timm13, Rps15,
Psmd8, Nup153, Tprg1l, Chchd1, ADSS, Hnrnph2, Rnf125, Bud31, Sumo1, Ppip5k2, Gm10269, Polr2g, Ndufb6, Romo1, Fbl, Cd2, Dut, Tmem123, Chchd2, Rrs1, Llph, H3c3, Asnsd1, Bex3,
Psmc2, Clta, Cox7a2l, Tmed2, Rnps1, Smad7, Lamtor5, Atp5pb, Rab5a, Dnajc9, Prelid1, Hspa1b, Rps15a, Rasa3, Klhl9, Fam78a, Tagln2, Taf9-ps, Dnajc8, Gm19579, Hspe1, Tram1, Ndufv2, Ube2e1, Ssrp1,
Aars1, Amfr, Srsf7, Igkv6-23, Hmgb1, Ap2s1, Gzma, Fam117a, Chfr, Ifi209, Cenpc1, H2-Q7, Rrm2, Ndufa3, Cd5, Elovl5, Rps27l, Hnrnpf, Cxcr6, Sh2d2a, Atp6v0e, Ahcy, Slc25a3, Gpr183, Hnrnpa1,
Sash3, Dbi, Klrc1, Eif3i, Eif2s3x, Sfr1, Lasp1, H2ax, Crlf2, Anp32b, AW112010, Mppe1, Gm6756, Fyn, Acot9, Gtf2b, Slc25a4, Ezr, Dapl1, Cd164, Tmem165, Emb, Cd48, Ndufb5, Hsph1,
Pgrmc1, Hspa1a, Plac8, Tpi1, Uqcrh, Macroh2a1, Tbx21, Prkcq, Gm12481, Imp3, Rpl24, Zbtb35, Sar1b, S100a4, Rassf5, Canx, Dnaja1, Stmn1, Ddb1, Grpel1, Noct, Selenoh, Akr1a1, Cisd3, Rpa3,
Bax, Mcm3ap, Cnn2, Tcp11l2, Dad1, Npm3-ps1, Ppib, Rpa1, Ftl2-ps, Gm13363, Eef1g, Cxcr3, Ptpn22, Serf2, Snrpb, Cnih1, Qars1, Eif4h, Ifi47, Krtcap2, Cks1b, Xlr4c, Abracl, Myd88, Nt5c,
Dap3, Crlf3, Cdipt, Calm1, Sod1, Eif5a, Eef1e1, Ifngr1, Ms4a6b, Rgs10, Hnrnpa3, Dhx15, Kcnn4, Ndufa8, Tomm6, Gvin1, Rnaset2a, Snrnp25, Eif2b2, Emg1, Psmb4, Ipcef1, Glud1, Tcp1, Cox6c,
Ddit4, Snu13, Pfn1, Gpi1, Zfas1, Cops9, Arhgap45, GM19420, Cbfb, Fli1, Snrpe, Hmgn5, Mdh1, Stard7, Nxt1, AI467606, Tbc1d10b, Ftl1, Topbp1, Tent4b, Xpo1, Dctn3, Ctla2a, Prpf19, Polr1d,
Rbfa, Arl6ip5, Rbmxl1, Mat2b, Selplg, Psmb5, Lsm5, Hdac1, Fbxl14, H2-Q6, Sat1, Sesn3, Myl12a, Trim28, Psme1, Il2rb, Upf3b, Rabac1, Atp5mf, Rad17, Cyrib, Gdi2, Srsf3, Stk10, Ndufs3,
Kif22, Lamp1, Atp1a1, BC052688, Id3, Ube2c, Tgtp1, Uba2, Rnf115, Atp6v1d, Ctse, Akr1b1, Glrx5, Rab5if, Kpna2, Fth1, Ik, Mcm7, Arhgdia, Mettl9, Pdcd4, Psmc3, Chordc1, Itm2a, Lsm4,
Klrd1, Pdcd6, Cd28, Sacm1l, Sdhb, Incenp, Ctla4, Pdcd10, Mrpl22, Dnmt1, Nap1l4, Itgb7, Cstb, Edf1, Rfwd3, Zc3hav1, 2510039O18Rik, Rheb, Vasp, Laptm4a, Hnrnpu, Sptssa, AY036118, Paip2, Ccng2,
Slfnlnc, Smchd1, Odc1, Sh3bgrl, Rpl22l1, Ap3s1, Naca, Rps19, Srsf4, Snx3, Pnp, Vps28, Lypla2, Ywhaq, Phb2, P2ry10, Sumo2, Cyc1, Nptn, Mrpl20, Ube2v1, Ctbp1, Ufc1, Vdac2, Zfp52,
Ndfip1, Ddt, Saraf, Gpx1, Atp6ap2, Actr3, Chtop, Rnf145, Cat, Pom121, Lat, Cdc6, Klf2, Cdc25b, Rtn3, Ube2a, Atp6ap1, Sap30, Rexo2, Alyref2, Tspan14, Cox5a, Tkt, Serinc3, Npm1,
Ppp4r2, Dmac1, BC005537, Sh2d1a, Spn, Arpc3, Rbm22, H2-T11-ps, Tmx1, Clns1a, Pkm, Cyba, Nsfl1c, Eef1b2, Ect2, Klhl6, Cd3e, Capza1, Tmed9, Tmem50a, Skp1, Acot10, Selenop, Psenen, H2bc22,
Hopx, Gm17748, Gmfg, Stmp1, Gsk3a, Etfa, Gm6788, Gng10, Cotl1, Rnpep, Nfyc, Glyr1, Atp6v1f, Dazap1, F2r

Gene set: interleukin-33_mouse_CD8 T cells_GSE72791_ligand:237
Study: GSE72791
